LJP005 BT20 3H-mitoxantrone-0.12
Homo sapiens, Enrichr library LINCS L1000 Chem Pert

Set type: genes differentially expressed after treatment with a drug or compound
Resource: https://clue.io/

Up-regulated or higher (19):
- ATF3 (activating transcription factor 3)
- CCL18 (C-C motif chemokine ligand 18)
- CD4 (CD4 molecule)
- CD9 (CD9 molecule)
- CHPT1 (choline phosphotransferase 1)
- FGFR2 (fibroblast growth factor receptor 2)
- FOSB (FosB proto-oncogene, AP-1 transcription factor subunit)
- GPER1 (G protein-coupled estrogen receptor 1)
- HSPB8 (heat shock protein family B (small) member 8)
- JUN (Jun proto-oncogene, AP-1 transcription factor subunit)
- LAPTM4B (lysosomal protein transmembrane 4 beta)
- MAGEA3 (MAGE family member A3)
- MAGEA6 (MAGE family member A6)
- MCOLN1 (mucolipin TRP cation channel 1)
- MMP9 (matrix metallopeptidase 9)
- PRAME (PRAME nuclear receptor transcriptional regulator)
- PROM1 (prominin 1)
- SPAG4 (sperm associated antigen 4)
- TSC22D1 (TSC22 domain family member 1)

Down-regulated or lower (26):
ACSL1 ALDH1A3 ALDH7A1 APOD CLC CRABP2 CRYBG1 CRYM CXCL14 DAB2 EGFR FABP4 LAMB1 MT1E MT1F MT1X PLK1 PRKAR2B RBM47 SLC2A10 SPARC SPINK1 TNFAIP6 TNS1 UCHL1
VCAN
